Set: Dapagliflozin
Species: Homo sapiens
Database: Harmonizome dataset DeepCoverMOA Drug Mechanisms of Action
Link: https://pubchem.ncbi.nlm.nih.gov/compound/9887712
Set type: drug perturbation
Association: gene-small molecule associations by differential expression of gene following small molecule perturbation
Measurement: protein expression by mass spectrometry

High expression (96):
ABCA13, ALPK3, TTLL4, ARHGEF37, UBN1, CCDC82, LGALSL, GPR161, NEK4, KMT2B, TPM4, RIGI, UBE2G2, PFKFB1, FBXO33, CIRSR, PFKFB4, ATF7, FDFT1, ANKRD13B, CCDC18, SYDE1, TEN1, TM7SF2, NDRG1,
STMN2, TPM1, TPM3, ATP5PF, DPY30, UBTD2, ADCY10, PLOD2, NR2C1, PARP9, GON7, MIF, ETNK2, ZFYVE1, DBF4, MCRIP1, ATP7A, PHC1, ELF3, TAF1L, KDM5C, MSANTD2, NUCB2, GALT, ALDOC,
FDX1, KDM5B, TGFB1I1, COQ10B, MAPKAPK5, B3GNT3, SETD6, TOMM5, USP48, STMN1, KDM3A, UBAP1, N4BP2L2, CCDC88C, SCD, DCLRE1A, IKBKG, KDM4B, ANP32A, PAQR4, FZR1, ZNF428, WNT16, PDCD4, GALNT5,
DNAAF9, YDJC, TRMT2B, DIPK1A, TMSB10, NDUFAB1, BLOC1S2, MARCHF7, CEP89, PSAP, ERI1, ZCCHC24, BDH2, TMEM222, TPM2, MTPN, MPHOSPH9, BTG3, CBY1, PSME1, IGFBP3

Low expression (100):
ZRSR2 MTSS2 COX10 NDFIP2 PPP1R13B MAP3K9 TRPM7 CCDC127 UNC80 SYK SUCO OTUB2 KLK6 ZNF7 SVBP ADARB1 SETD5 BAK1 PCGF5 MICOS10 ABHD13 CCNQ RIN3 SUPT4H1 MYO1G
MPV17L2 CYP4F22 EPHB3 COL1A2 FBXO45 ZNF691 TUBAL3 TMEM147 BICRA TCP11L1 NAA20 FAM199X RASSF5 ATP9B GNPTAB COPS4 POP5 TACSTD2 MYO3A NRIP1 TMEM263 TENT5A NOLC1 PTPRD IFI30
GGPS1 SOCS2 IFRD1 MYORG DGKH ARHGAP22 CLK4 NFKBIL1 HAPSTR1 RHOB MARCHF6 PET117 CCNE1 B4GALT7 EXTL3 ECI1 CST6 RFXAP ELL3 ARHGEF17 EIF3K ERN1 LIN7A MBOAT2 KAZN
KCNN4 PHLPP1 CCAR2 SLC26A6 FBRSL1 DUSP5 PWWP3A EEF1AKMT2 SYTL3 POTEE NAT14 SYNGR2 CPAP CCNE2 HAUS4 PLEC ASNSD1 RMI2 TMEM168 MMAA MPND NIPA2 APEX2 EIF2B4 F3
